# Levosulpiride-1200 mg/kg in CMC-Rat-Heart-1d

Organism: Rattus norvegicus
Source: Enrichr library DrugMatrix
Set type: genes differentially expressed in rat or human cells and tissues after a compound
Resource: https://ntp.niehs.nih.gov/drugmatrix/

Up-regulated or higher (367):
Abcf1 Acadl Acadm Acads Acadvl Ackr3 Acly Acp2 Acsl1 Adamtsl4 Adora3 Adra1b Agrn Ak3 Akap12 Akr1c14 Alas1 Amfr Anapc15 Ap1ar Ap2m1 Apoo Araf Arf5 Arfrp1
Arhgap21 Armc10 Asic3 Atp1b1 Atp2b1 Atp5f1a Atp5f1c Atp5f1d Atp5mc1 Atp5mc2 Atp5mc3 Atp5mf Atp5po Babam2 Bach1 Bag6 Bckdk Bicra Bles03 Bri3 Brox C20h6orf136 C9h2orf69 Cacna1h Cav1
Ccdc80 Ccl6 Cd36 Cdc42 Cdh13 Cep19 Cept1 Cfl1 Chkb Chpf Chpt1 Clcn1 Clic2 Clpx Clu Cnot8 Cnppd1 Col4a1 Col6a1 Copa Cox18 Cox5a Cox6a2 Cox7b Cpd
Cpt1b Cpt2 Crat Cryab Csnk1d Cul3 Cxhxorf38 Cyb5b Cycs Dcn Dcxr Ddx6 Dek Dennd2b Depp1 Derl1 Dhrs11 Dhrs7c Dkk3 Dnajc15 Dock9 Dram2 Dsp Dusp7 Dync1i2
Dyrk2 Ece1 Efr3a Egln1 Egln3 Eif2s2 Emc2 Enpp1 Etfb Ets1 Faap24 Fasn Fbln2 Fbrsl1 Fhl2 Fibp Flna Fth1 G3bp2 Gart Gbe1 Gclm Ghdc Gja1 Glod5
Gnb1 Got2 Gpc1 Gpx3 Grn Gspt1 Gstp1 Hadh Hadhb Herpud1 Hhatl Hibadh Higd2a Hipk2 Hltf Hnrnpa1 Hnrnph3 Hrc Hspb6 Hspb7 Htra1 Htra3 Ibsp Idh3g Ifngr1
Igfbp5 Inha Inpp5j Ip6k1 Ipo13 Irf2bpl Isg20l1 Itga7 Ivd Jup Kars1 Kcna2 Kdelr1 Kgd4 Klf9 Pnp Kmt5a Kmt5c Krabd3 Lamb1 Lamb2 Lamp2 Ldb3 Ldhal1 Lhfpl6
Lix1l LOC100125365 LOC100910973 LOC690109 Ltbp4 Lum Mag Man1c1 Map1b Marchf6 Marcks Mavs Mdh2 Med1 Mfap5 Mfn1 Mif Mknk1 Mlycd Mmgt2 Mmp14 Mmp15 Mmp2 Mpc1 Mpst
Mrfap1 Mrpl42 Mrps12 Mrps24 Mrps9 Msl3 Mtmr2 Mtus1 Myadm Mybpc3 Myh9 Myl3 Mylk3 Myo9b Ncoa1 Ndrg4 Ndufaf8 Ndufb11 Ndufs2 Ndufs7 Nedd4 Nf1 Nfyc Nisch Nlgn2
Nop58 Nptxr Nr1h2 Nrep Nudt4 Numa1 Obscn Ola1 Pabir1 Pcdh19 Pcmtd2 Pcsk6 Pcsk7 Pde4dip Pdhx Pdia3 Pdk1 Pdk2 Pdp1 Pebp1 Pecam1 Pecr Pgk1 Pgm2 Phldb1
Pitpnb Pkig Pklr Plat Plec Pln Plpp3 Plpp7 Plxnd1 Pmpca Pnpla2 Pnrc1 Ppfibp1 Ppp1cb Ppp1r18 Ppp3ca Prdx2 Prkar1a Prph Psme1 Ptgis Ptpa Pxdn Qki Rack1
Raly Ramp2 Rangrf Rarres2 Rb1 Rbpms2 Rere Retsat RGD1561181 Rgs4 Rnpep Rpl10 Rpl29 Rps8 Rrad Rrp7a Rtn1 Rtn2 Sars1 Scn1b Scn4a Sctr Sdcbp Sdhd Sec31a
Selenop Selenow Serping1 Sertad2 Sh2b1 Shank3 Slc25a3 Slc25a30 Slc25a4 Slc38a2 Slc48a1 Slc4a1ap Slc6a8 Smad5 Smpd1 Smurf2 Son Sorbs1 Sparcl1 Sppl3 Sptbn1 Srgn Srsf5 St3gal5 Suclg1
Synj2 Sypl1 Tacr1 Tagln2 Tcf4 Tcf7 Tdrd7 Tgm2 Tie1 Timm13 Timm8a1 Tnni3 Tnnt2 Tns1 Tob2 Tpd52l1 Trak2 Trub1 Tsc22d1 Tspan12 Ttn Tuba1b Tyrobp Ube2j2 Ucp1
Ucp2 Ugp2 Uqcc1 Usp7 Vdac3 Vegfb Vim Vipr1 Vps51 Wnk1 Ybx3 Yipf1 Ywhah Zdhhc4 Zeb1 Zfp36l1 Zfx

Down-regulated or lower (233):
Acta1 Actn2 Acvrl1 Adamts1 Adprhl1 Afg3l2 Akr1a1 Amhr2 Anp32e Aoc3 Arl2bp Atp5pb Atp6v0e2 Atp6v1c1 Baz1b Bcas2 Bckdhb Bsg Btbd1 C1h11orf58 Calm3 Casq1 Cavin3 Ccdc141 Ccdc47
Ccn2 Ccng1 Cdc50a Cdv3l1 Cert1 Churc1 Ciapin1 Cidea Cipc Cisd1 Cited4 Ckm Cmc1 Coa5 Cops9 Coq7 Cox14 Cox17 Cox7a2l Cr1l Crym Cs Csrp3 Ctbp1 Dab2ip
Ddi2 Decr1 Dnaja2 Dnpep Doc2g Dynll1 Eef2 Ehd4 Eif3h Eif5 Emc10 Esam Esd Eva1b Fads3 Fam162a Fbxo9 Fez2 Fh Fhl1 G0s2 G6pd Glod4 Gpbp1 Grpel1
Gsta2 Habp4 Hbs1l Hmgn1 Hmgn3 Hnrnpk Hnrnpm Hopx Hprt1 Hspa5 Hspa8 Hspb8 Hspe1 Iars1 Id1 Immt Itgb1bp2 Kank1 Kansl2 Lama4 Lamp1 Ldaf1 Ldha Ldhb Lmcd1
Lmod2 LOC685548 Lrpprc Lsm5 Ltap1 Manf Mcrip2 Mdh1 Mgp Mlip Mrpl15 Mrpl16 Mrpl17 Mrpl28 Mrpl45 Mrps25 Mrps30 Mrps31 Mrps35 Mrps7 Mtx2 Nap1l4 Ndufa10l1 Ndufa3 Ndufa5
Ndufaf3 Ndufb10 Ndufb7 Ndufb8 Ndufv2 Nnt Npc2 Npepl1 Npm1 Nsun2 Ntmt1 Optn Palm2akap2 Pank4 Pcbp1 Pcna Pcolce Penk Pfdn5 Pgam1 Phb2 Pkp2 Pmvk Popdc2 Ppa1
Ppp2ca Prps1 Psma4 Psma6 Psmb2 Psmb3 Psmb7 Psmc1 Psmd11 Psmd4 Psmd6 Ptcd3 Ptgr2 Ptpn7 Rbm8a RGD1564906 Rhot1 Rnf114 Rnps1 Rpl12 Rpl21 Rpl23 Rpl35a Rpl39 Rpl6
Rps11 Rps19 Rps20 Rps3a Rps6 Rraga Scn7a Sdf4 Sdhb Sert1 Sf3b2 Sh3bgr Shb Sirt5 Slc2a4 Smyd2 Sparc Stard7 Stip1 Sub1 Sumo3 Tagln Tardbp Tbca Tceal9
Tcp1 Tcp11l2 Timm17a Timm21 Tle5 Tmcc2 Tmed9 Tmem11 Tmem50a Tnfrsf12a Tppp3 Tprg1l Tpt1 Trim72 Trnt1 Tsc22d4 Tsen34 Tspan3 Ttc1 Tubb4b Txn1 Txnip Ube2f Unc50 Uqcrh
Usp5 Vdac2 Vegfa Wdr13 Wdr83os Wsb2 Xirp1 Xpo7
